AFDN
Homo sapiens, Harmonizome dataset CM4AI KOLF21J CRISPRi Gene Perturbation Atlas

afadin, adherens junction formation factor (NCBI Entrez Gene Database, 4301)

Set type: gene perturbation
Association: gene-gene perturbation associations by differential expression of gene A following perturbation of gene B
Measurement: gene expression by RNA-seq

Increased expression (284):
PMP2, OSTN, CHRNA10, CDC20B, MT1M, MCCD1, PTH2, PLGLB1, TBC1D28, FIBIN, CD93, ZBTB12, FAM228A, ATP13A4, CDHR4, ARHGDIG, CYP2E1, NAPSA, MEIOB, GGN, STOML1, LOC114841035, RBP4, SPX, CPHXL2,
LUZP4, IFI44L, CPLX1, SLC25A41, SLC37A2, TMEM100, GJB5, RASSF10, RIMBP2, IL22RA1, SPINK4, MUSK, HIC1, TSGA13, OR1A1, XCL1, CELA3A, TMEM151A, MYL7, GNLY, SLC15A5, MFAP4, STRA8, ABCG5, NOTUM,
F7, CCDC38, PTGER1, ZNF556, MS4A15, C1orf141, DIRAS2, TAS2R1, CRYGN, GJB3, TREML1, PAX7, HBZ, ARHGAP36, SPINK14, SULT1A4, GNRH2, SHD, FSCN2, SERPINA11, EPCIP, PKD2L1, CEACAM5, GCK, MIOX,
TSPAN1, OR51M1, ZNF705D, C15orf62, IL16, LRRC72, OR10AG1, PABPC1L2A, FMO2, ELOVL3, CIMIP7, FAM237A, MDFIC2, C20orf204, MEIOSIN, H2BW2, SPACDR, DEPP1, OTOF, ST6GALNAC1, MYH7, VN1R1, TAS1R2, PGLYRP2, DTHD1,
OR2A1, DNAI2, CPED1, SYCP2, PLVAP, FER1L6, IL4I1, DAO, MAP3K7CL, WDR87, GPR52, THPO, ANXA10, ATP2B3, CDKN2C, GJD4, PRR4, NPFF, C1QL2, MIA, SLC45A2, MYH15, AWAT2, HAPLN2, MEOX1,
ALOX15, FADS6, PDCD1LG2, DES, DYTN, PCDHGB1, RBM24, SLC4A1, KCNK9, SLC25A34, CMTM5, LYZ, SH2D1A, PAGE2B, TMIGD2, LHX2, PRTN3, ZNF474, CEACAM16, TMEM150B, PTPN22, MR1, RGS11, CPA3, EMP1,
RSPH10B, EGR2, DRD3, PDZRN4, DRC11L, PPP1R14D, ZNF843, PKDREJ, SYNE3, SAMD5, KCNS2, HHLA2, GCOM1, MAP3K19, SLC6A17, NPFFR1, VWA3A, NEUROD2, TEX35, ANGPTL3, KCNK15, NLRP1, CCNA1, CEACAM21, FOXG1,
CD33, AMPD1, AOC1, GPRC5A, DCST2, IRX4, OTP, KCNA2, PLA2G2C, NPR3, FUT5, GH2, SH2D1B, HRCT1, DDX53, FAM161B, LRRC74B, KLHDC1, LRRN4, PODN, OR52N2, APOL6, RND3, RANBP3L, MCOLN3,
MPPED1, UPK2, ATRIP, KLRD1, MANEAL, TM6SF2, JPH2, UNC5CL, MARS2, DHX15, RAP1B, SMARCE1, SEMA4G, VANGL1, H2AC12, NR1H2, ALG2, NARF, FCHO1, MAP9, CNTNAP3B, KITLG, MSRA, BMP3, ZDHHC23,
DNALI1, DELE1, CCDC74A, KNTC1, ME1, LLGL2, WBP2NL, FLRT3, DPH1, TMOD1, CPB2, SLA2, SLC14A1, SLC10A4, DDX18, MRPL51, COL9A3, PDE3B, MANBA, BMI1, FAM227B, TOB2, FAM174A, ARFIP2, ZW10,
B3GNT3, SLC67A1, ZNF101, SLC26A5, DGCR6L, REV1, ZNF689, FBXO48, SLFN5, STRN3, MPHOSPH8, PMEPA1, DNAJC15, HNRNPU, GCLC, FUBP1, AIMP2, CDC42, IFNAR1, FBXL20, MAPK12, OPA3, GCC2, KCTD11, CAP2,
NSUN2, CSKMT, EEF2KMT, DHRS3, PCDHGA8, DEGS1, SPRTN, CPE, TNFRSF10C

Decreased expression (114):
- IFIH1 (interferon induced with helicase C domain 1)
- SFN (stratifin)
- RCN3 (reticulocalbin 3)
- HRC (histidine rich calcium binding protein)
- LIME1 (Lck interacting transmembrane adaptor 1)
- PTAFR (platelet activating factor receptor)
- TTLL2 (tubulin tyrosine ligase like 2)
- FAM240C (family with sequence similarity 240 member C)
- RERGL (RERG like)
- TMEM229A (transmembrane protein 229A)
- ACKR3 (atypical chemokine receptor 3)
- HMGCS1 (3-hydroxy-3-methylglutaryl-CoA synthase 1)
- DNAJC5G (DnaJ heat shock protein family (Hsp40) member C5 gamma)
- ROBO4 (roundabout guidance receptor 4)
- ADGRE3 (adhesion G protein-coupled receptor E3)
- SLC46A2 (solute carrier family 46 member 2)
- ANKRD34A (ankyrin repeat domain 34A)
- GADL1 (GAD like acidic amino acid decarboxylase 1)
- CYP26A1 (cytochrome P450 family 26 subfamily A member 1)
- ATP1A4 (ATPase Na+/K+ transporting subunit alpha 4)
- HMX2 (H6 family homeobox 2)
- HES3 (hes family bHLH transcription factor 3)
- NLRP7 (NLR family pyrin domain containing 7)
- KIF19 (kinesin family member 19)
- FMN1 (formin 1)
- C2CD4D (C2 calcium dependent domain containing 4D)
- OR4D1 (olfactory receptor family 4 subfamily D member 1)
- ABCA9 (ATP binding cassette subfamily A member 9)
- CLEC18B (C-type lectin domain family 18 member B)
- RHBDD1 (rhomboid domain containing 1)
- GFY (golgi associated olfactory signaling regulator)
- LY96 (lymphocyte antigen 96)
- PNPLA1 (patatin like domain 1, omega-hydroxyceramide transacylase)
- ACP4 (acid phosphatase 4)
- GATA4 (GATA binding protein 4)
- HCLS1 (hematopoietic cell-specific Lyn substrate 1)
- GOLGA8H (golgin A8 family member H)
- ARMC12 (armadillo repeat containing 12)
- ITGAL (integrin subunit alpha L)
- DSG2 (desmoglein 2)
- TMEM167B (transmembrane protein 167B)
- CCDC7 (coiled-coil domain containing 7)
- ZNF222 (zinc finger protein 222)
- TMEM130 (transmembrane protein 130)
- CACYBP (calcyclin binding protein)
- PPP2CB (protein phosphatase 2 catalytic subunit beta)
- PRKCE (protein kinase C epsilon)
- ZNF880 (zinc finger protein 880)
- PNMT (phenylethanolamine N-methyltransferase)
- DPM1 (dolichyl-phosphate mannosyltransferase subunit 1, catalytic)
- CNBP (CCHC-type zinc finger nucleic acid binding protein)
- USP11 (ubiquitin specific peptidase 11)
- AAAS (aladin WD repeat nucleoporin)
- MYBPC1 (myosin binding protein C1)
- CYP4Z1 (cytochrome P450 family 4 subfamily Z member 1)
- GPRIN1 (G protein regulated inducer of neurite outgrowth 1)
- CTSK (cathepsin K)
- MGST3 (microsomal glutathione S-transferase 3)
- ZNF382 (zinc finger protein 382)
- DEDD (death effector domain containing)
- COX8A (cytochrome c oxidase subunit 8A)
- CMTM7 (CKLF like MARVEL transmembrane domain containing 7)
- MNAT1 (MNAT1 component of CDK activating kinase)
- TMEM35A (transmembrane protein 35A)
- PXK (PX domain containing serine/threonine kinase like)
- TNC (tenascin C)
- DIO1 (iodothyronine deiodinase 1)
- DUSP28 (dual specificity phosphatase 28)
- MAPK1 (mitogen-activated protein kinase 1)
- OR52A1 (olfactory receptor family 52 subfamily A member 1)
- CSRNP3 (cysteine and serine rich nuclear protein 3)
- SPC25 (SPC25 component of NDC80 kinetochore complex)
- POLR2G (RNA polymerase II subunit G)
- ONECUT1 (one cut homeobox 1)
- AGAP4 (ArfGAP with GTPase domain, ankyrin repeat and PH domain 4)
- CREBBP (CREB binding lysine acetyltransferase)
- LRP1B (LDL receptor related protein 1B)
- KHDRBS2 (KH RNA binding domain containing, signal transduction associated 2)
- NPC2 (NPC intracellular cholesterol transporter 2)
- MBD5 (methyl-CpG binding domain protein 5)
- TRIM47 (tripartite motif containing 47)
- GABRG2 (gamma-aminobutyric acid type A receptor subunit gamma2)
- PATL2 (PAT1 homolog 2)
- EYA2 (EYA transcriptional coactivator and phosphatase 2)
- MLLT1 (MLLT1 super elongation complex subunit)
- WARS1 (tryptophanyl-tRNA synthetase 1)
- MEP1B (meprin A subunit beta)
- CCDC196 (coiled-coil domain containing 196)
- HOGA1 (4-hydroxy-2-oxoglutarate aldolase 1)
- LMO2 (LIM domain only 2)
- SAFB (scaffold attachment factor B)
- CHCHD1 (coiled-coil-helix-coiled-coil-helix domain containing 1)
- SDE2 (spliceosome associated SDE2)
- ADGRE5 (adhesion G protein-coupled receptor E5)
- OPRD1 (opioid receptor delta 1)
- VPS26C (VPS26 endosomal protein sorting factor C)
- DSP (desmoplakin)
- NBEA (neurobeachin)
- MTRES1 (mitochondrial transcription rescue factor 1)
- GPR141 (G protein-coupled receptor 141)
- UCHL3 (ubiquitin C-terminal hydrolase L3)
- ELP3 (elongator acetyltransferase complex subunit 3)
- DOK3 (docking protein 3)
- FDFT1 (farnesyl-diphosphate farnesyltransferase 1)
- PLP2 (proteolipid protein 2)
- APLP2 (amyloid beta precursor like protein 2)
- LSM2 (LSM2 homolog, U6 small nuclear RNA and mRNA degradation associated)
- MGAT1 (alpha-1,3-mannosyl-glycoprotein 2-beta-N-acetylglucosaminyltransferase)
- MTHFD1L (methylenetetrahydrofolate dehydrogenase (NADP+ dependent) 1 like)
- RAB33B (RAB33B, member RAS oncogene family)
- RPS6KA2 (ribosomal protein S6 kinase A2)
- SUDS3 (SIN3A corepressor complex component SDS3)
- BRAF (B-Raf proto-oncogene, serine/threonine kinase)
- ATP6V0E2 (ATPase H+ transporting V0 subunit e2)
